# Integration Atac-Seq Alpha Beta GSE76268 1

Organism: Homo sapiens
Source: Enrichr library RNAseq Automatic GEO Signatures Human
Set type: genes differentially expressed between conditions of a GEO RNA-seq study

Up-regulated or higher (250):
PCDHGB7, TGFBR3, PLCH2, MCTP2, RGS16, GLRA1, SORL1, CYP2U1, SRD5A1, AL513122.2, PTPRU, SYT16, GLIS3, ASCL1, PACSIN3, UNC5B, HRK, FMN2, LRRTM3, CDCP1, ARHGAP18, SPATA18, IGSF11, WSCD2, PIK3C2G,
KLHL1, ITPR2, GPNMB, ST8SIA4, SGIP1, NCF2, RASGRF2, NTN1, DLG2, CYYR1, CNGA3, NRG1, DGKB, TIMP2, LPAR6, TNFAIP8, ECEL1, KCNH1, CASR, SLC2A12, CD53, TSPAN9, PCSK1, CNKSR2, ATP2A3,
DOCK11, SLC6A6, BHLHE41, SEMA6A, CCDC88C, GPM6A, WNT9A, LIPH, PLXND1, CCND1, ACTR3B, SLCO5A1, MTCL1, GAP43, IKZF2, RYR2, LDLRAD4, ADRA2A, TMEM132A, CST2, NEFM, BMP5, ITGA10, CHL1, SLC2A2,
CYS1, PCSK9, TFEB, CD9, SPECC1, RBMS1, KCTD8, GREB1, CD86, RDH10, KLHDC8A, GRIN2A, PDX1, SLC5A4, IAPP, KCNQ2, SAMD11, THBD, L3MBTL4, PROCR, INS, CABLES1, HHATL, EDN3, FAM13A,
FZD4, BAALC, TNS1, FAM171A1, KCNH7, NPL, PRKCA, GSN, TSHZ3, SLC71A3P, ARHGAP42, SLC35D3, DISP3, SGK1, CDH22, GLP1R, SHISAL1, OPRD1, SLC9A9, FHIP1A, FFAR4, PEX5L, RAPGEF5, DMRTA1, CCN3,
SYNE2, ATP11A, SULF2, TUBB2A, NEXMIF, QTMAN, SIPA1L2, PALM2AKAP2, SRGN, SOCS2, MCC, CFAP95, ESR1, TRPM3, E2F3, MAFA, ALOX5, ENTPD3, TEC, CAPN13, TSHZ2, ADGRA1, SLCO3A1, TUBB2B, DACH2,
ZMAT4, SLC25A29, ROBO1, GCGR, H2AC25, CIROZ, SPAG6, LAPTM5, IGSF1, HADH, TNFRSF11A, VAT1L, TMEM63C, MAMDC2, HAPLN4, KCNJ16, TPPP3, SCN1B, LRFN2, NKX6-1, HDAC9, TMEM37, LMNTD1, PRUNE2, TMEM150C,
OLFM2, GRIA4, TCERG1L, COLGALT2, CTSV, RGL1, XDH, ADAMTS5, CRYBG3, CALD1, DAPL1, EDARADD, ANKRD6, IGF2, UNC5D, P2RY1, SLC8A1, TFCP2L1, PCDH7, ACP3, TXK, SLC6A17, EEPD1, KCNE4, DCX,
PDE3A, PLEKHH2, DOCK10, KCNF1, RXRG, SLC17A6, ASAP1, SULF1, CHST8, SLC27A6, ZNF385D, LITAF, BEND6, CRACD, TGFBI, PPM1E, PTPRK, ANKRD34C, SLC45A3, SEMA4C, ERICH5, MAPT, HLA-DRA, ADCYAP1, ABCA10,
TMPRSS6, DLK1, PRKX, KREMEN1, ASB9, NDRG4, NPTX2, CABP7, MTUS2, OLFM1, WLS, MSN, LCP1, SCD5, NKX6-3, A2M, CTBP2P8, INS-IGF2, SLC27A2, ASPNAT, DRAM1, ANO5, EEF1A1P29, SEMA6D, SFTPA1

Down-regulated or lower (250):
A1CF, ABCC4, ABCG2, ABHD15, ABTB3, AC090094.1, ADAMTS18, ADGRG2, ADGRL2, ADORA2A, ADRB1, ALDH1A1, ALDH1B1, ANG, ANO6, AOX1, APOH, ARHGEF28, ARRDC4, ARSJ, ARX, ASS1, ASTN1, B4GALNT3, BAMBI,
BCAR3, BID, BMAL2, BRS3, BX842568.2, C1orf21, C2orf72, C3orf80, CA10, CADM4, CAMK1, CAMK2G, CD36, CDO1, CDS1, CENPV, CFAP300, CHD5, CLCN5, CLU, CNIH3, CNN3, CNTN3, COQ2, COTL1,
COX10, CPNE8, CRH, CRYBA2, CSGALNACT1, CYSTM1, DDC, DOK4, DOP1B, DPP4, DSC2, DSCAM, EFNB2, ENPP1, EPHA4, F10, FABP5, FABP5P7, FAP, FEV, FEZ1, FGF12, FRMD4B, FSTL5, FXYD3,
FXYD5, GALNT13, GATA6, GATM, GC, GCG, GCNT2, GJA3, GLS, GLT1D1, GLUD2, GNAZ, GPC6, GPER1, GPR119, GPR37, GPX3, GRAMD4, GRIA3, GRM8, GSTA1, GSTP1, HECW2, HLA-E, HMGB3,
HNF4A, HPS1, HS3ST3B1, HTR1F, IFIH1, IGFBP2, IGFBPL1, IL10RA, IL23R, IMPA1P1, IMPA2, IRX1, IRX2, ITGB8, ITPR1, KANK1, KCNA5, KCND3, KCNH6, KCNIP1, KCNJ3, KCTD12, KIAA1549L, KIF19, KL,
LAMB1, LAT2, LBH, LDB2, LDHA, LIMA1, LMO4, LOXL4, LPAR1, MACC1, MAOB, MAP7D2, MBOAT4, MCU, MISP, MMP16, MRC1, MUC13, MYO10, NBEAL2, NBL1, NHS, NME4, NPNT, NSG2,
OCLN, OSBPL6, PAFAH1B3, PAPPA2, PCSK2, PDK3, PEG10, PGR, PLCE1, PLIN3, PLPPR1, PLPPR4, PLPPR5, PLS3, POPDC1, POPDC3, PPP1R3B, PPP2R3A, PPP4R4, PPY, PRKCE, PRKD1, PRLR, PRRG4, PRSS12,
PTGER3, PTPRT, PYGB, PYROXD2, RAB20, RAP2B, RHOC, RNASE4, RNF144A, RP11-403F21.4, RSAD2, S100A10, SACK1B, SACS, SEC14L6, SELENBP1, SEMA3E, SERPINA1, SERPINA6, SERPINE2, SERTM1, SH3KBP1, SH3RF1, SLC22A4, SLC35F4,
SLC38A4, SLC44A3, SLC44A4, SLC7A14, SLC7A2, SLC9A7, SMC4, SMIM24, SMOC1, SNTG1, SNTG2, SORBS1, SPATS2L, SPOCK3, SPTSSB, SQOR, SSX2IP, STAT4, STC2, STK32A, STK32B, STON2, STXBP6, SYDE2, SYNDIG1,
TCF24, TCN2, TJP2, TLCD4, TM4SF4, TMEM176A, TMEM176B, TMEM236, TMEM45B, TNFSF10, TRNP1, TSPAN15, TTR, TXNIP, UBE2S, USH1C, USP25, USP27X, VEGFC, VIL1, VSTM2L, WWC1, ZFP36, ZNF185, ZNF217

Study: GSE76268
